Gene list: LJP005 MCF10A 3H-TWS-119-10
Species: Homo sapiens
Database: Enrichr library LINCS L1000 Chem Pert
Set type: genes differentially expressed after treatment with a drug or compound
Resource: https://clue.io/

Up-regulated or higher (31):
- APOD (apolipoprotein D)
- C1orf54 (chromosome 1 open reading frame 54)
- CCNG1 (cyclin G1)
- CELF2 (CUGBP Elav-like family member 2)
- CHI3L2 (chitinase 3 like 2)
- DHRS2 (dehydrogenase/reductase 2)
- DNM1L (dynamin 1L)
- FGFR3 (fibroblast growth factor receptor 3)
- FXYD3 (FXYD domain containing ion transport regulator 3)
- GPNMB (glycoprotein nmb)
- IKBKE (inhibitor of nuclear factor kappa B kinase subunit epsilon)
- MAGEA3 (MAGE family member A3)
- MAGEA6 (MAGE family member A6)
- MAOA (monoamine oxidase A)
- NLRP2 (NLR family pyrin domain containing 2)
- NUPR1 (nuclear protein 1, transcriptional regulator)
- PAPSS2 (3'-phosphoadenosine 5'-phosphosulfate synthase 2)
- PLXND1 (plexin D1)
- RBP1 (retinol binding protein 1)
- RCAN2 (regulator of calcineurin 2)
- RGS2 (regulator of G protein signaling 2)
- SESN1 (sestrin 1)
- SGK1 (serum/glucocorticoid regulated kinase 1)
- SLC4A4 (solute carrier family 4 member 4)
- SMARCA2 (SWI/SNF related BAF chromatin remodeling complex subunit ATPase 2)
- TMT1A (thiol methyltransferase 1A)
- TSPYL5 (TSPY like 5)
- TUBA1A (tubulin alpha 1a)
- VAV3 (vav guanine nucleotide exchange factor 3)
- VLDLR (very low density lipoprotein receptor)
- XIST (X inactive specific transcript)

Down-regulated or lower (73):
- ABCC3 (ATP binding cassette subfamily C member 3)
- ADRB2 (adrenoceptor beta 2)
- AREG (amphiregulin)
- ATP2B1 (ATPase plasma membrane Ca2+ transporting 1)
- CARD10 (caspase recruitment domain family member 10)
- CCN1 (cellular communication network factor 1)
- CCN2 (cellular communication network factor 2)
- CCND1 (cyclin D1)
- CD24 (CD24 molecule)
- CEACAM1 (CEA cell adhesion molecule 1)
- CEACAM6 (CEA cell adhesion molecule 6)
- CXCL8 (C-X-C motif chemokine ligand 8)
- DKK1 (dickkopf Wnt signaling pathway inhibitor 1)
- DUSP4 (dual specificity phosphatase 4)
- DUSP5 (dual specificity phosphatase 5)
- DUSP6 (dual specificity phosphatase 6)
- EGR1 (early growth response 1)
- EGR3 (early growth response 3)
- ELK3 (ETS transcription factor ELK3)
- EMP1 (epithelial membrane protein 1)
- EPHA2 (EPH receptor A2)
- EREG (epiregulin)
- ETS2 (ETS proto-oncogene 2, transcription factor)
- EZR (ezrin)
- F2RL1 (F2R like trypsin receptor 1)
- FGFBP1 (fibroblast growth factor binding protein 1)
- FHL2 (four and a half LIM domains 2)
- FOSL1 (FOS like 1, AP-1 transcription factor subunit)
- G0S2 (G0/G1 switch 2)
- GLIPR1 (GLI pathogenesis related 1)
- GOLM1 (golgi membrane protein 1)
- HBEGF (heparin binding EGF like growth factor)
- HES1 (hes family bHLH transcription factor 1)
- HMGA2 (high mobility group AT-hook 2)
- IER3 (immediate early response 3)
- IGFBP6 (insulin like growth factor binding protein 6)
- IL1B (interleukin 1 beta)
- INAVA (innate immunity activator)
- INHBA (inhibin subunit beta A)
- ITGA6 (integrin subunit alpha 6)
- KRT81 (keratin 81)
- LDLR (low density lipoprotein receptor)
- MAFF (MAF bZIP transcription factor F)
- MIR22HG (MIR22 host gene)
- MYC (MYC proto-oncogene, bHLH transcription factor)
- NT5E (5'-nucleotidase ecto)
- PHLDA1 (pleckstrin homology like domain family A member 1)
- PHLDA2 (pleckstrin homology like domain family A member 2)
- PLAU (plasminogen activator, urokinase)
- PLAUR (plasminogen activator, urokinase receptor)
- PLEK2 (pleckstrin 2)
- PPBP (pro-platelet basic protein)
- S100A2 (S100 calcium binding protein A2)
- SCGB1D2 (secretoglobin family 1D member 2)
- SCGB2A2 (secretoglobin family 2A member 2)
- SERPINB2 (serpin family B member 2)
- SERPINB5 (serpin family B member 5)
- SLC25A13 (solute carrier family 25 member 13)
- SMAD7 (SMAD family member 7)
- SOX9 (SRY-box transcription factor 9)
- SPP1 (secreted phosphoprotein 1)
- STC1 (stanniocalcin 1)
- STX1A (syntaxin 1A)
- TIPARP (TCDD inducible poly(ADP-ribose) polymerase)
- TM4SF1 (transmembrane 4 L six family member 1)
- TNC (tenascin C)
- TNFRSF12A (TNF receptor superfamily member 12A)
- TOX3 (TOX high mobility group box family member 3)
- TPM2 (tropomyosin 2)
- TUBB2B (tubulin beta 2B class IIb)
- VCAN (versican)
- VPS37B (VPS37B subunit of ESCRT-I)
- ZFP36L1 (ZFP36 like 1 zinc finger CCCH-type)
